Organism: Homo sapiens
Source: Harmonizome dataset LINCS L1000 CMAP Signatures of Differentially Expressed Genes for Small Molecules
Set type: small molecule perturbation
Association: gene-small molecule associations by differential expression of gene following small molecule perturbation
Measurement: gene expression by L1000 assay

Increased expression (98):
FGFR2, C1R, SPOCK2, NPTX2, H1-2, IDO1, ICAM1, SYNPO, BMP4, CHI3L1, CPE, GBP1, AHCY, COL11A1, IFITM1, PLD3, STON1, BEX4, DEPTOR, FEZ1, OLFML2A, LGALS4, CCL5, MMP12, GPX3,
ABAT, RELB, MXRA5, SPINK1, MS4A12, SERPINF1, OPTN, ADIRF, EGFL6, PPIF, CFB, TSPAN7, COL8A2, SULF1, YWHAE, TMEM158, C1S, ANOS1, ORM1, ASS1, CRABP1, PTGER4, SELENBP1, HLA-DQA1, CXCL14,
PSTPIP2, FRZB, LDOC1, PTPRO, GSPT2, PEG3, ACKR3, PSAP, GLUL, PLCB1, NUCB1, GPNMB, 1060P11.3, MN1, GM2A, RARRES2, DKK3, PDGFRL, CXCL10, CEBPD, VCAM1, CDH11, APP, DEPP1, COLEC12,
SOD2, NUPR1, BTG2, EFNA1, IL32, PLTP, TOX, CCN5, GNAS, SFRP4, HLA-DQB1, AEBP1, KRT19, KRT13, LITAF, THY1, MSLN, COMP, ASPN, PLAAT4, CCDC92, TMT1A, PDCD4

Decreased expression (119):
FXYD5, LEF1, NCALD, TNC, SLC12A2, IGFBP3, IGHM, FAM111A, ITGA6, PTGS2, EREG, RDX, KIF14, ATP2B4, PROM1, FZD7, ST3GAL6, SVIL, DUSP4, THBD, PODXL, ADCY1, ANXA1, HOXB7, PLK1,
FOXD1, TGFBR2, PTPN12, MTCL1, PHLDA2, ZBTB38, MGLL, PCDH9, KRT1, NTS, NET1, HOMER1, BMPR1A, EDEM1, SRPX, CYP3A5, MLANA, ANP32E, TXNRD1, HAS2, CNN1, IGF1R, EIF4A1, DUSP6, CCNF,
ELK3, GSAP, DCBLD2, FOSL1, ANXA3, DKK1, RPS11, VCAN, DUSP5, HAPLN1, HSPA1A, MALL, BTG1, PHLDA1, CD58, MNAT1, HMOX1, PRKCD, SPRY4, KLF2, CEACAM1, MYO10, OXTR, ETV1, CDH2,
RASA1, TRAK2, LPGAT1, EDNRB, AURKA, SERINC5, DAAM1, RGS4, RRM2, SPRY2, NAV3, ALDH1A3, ARHGEF2, FLRT3, CX3CR1, ZMYND8, NPY, UGCG, PLS1, IER3, WWTR1, F5, JADE2, CCND1, LORICRIN,
C1GALT1, PHACTR2, FUT8, FOLR1, ADRB2, TBC1D4, HNRNPH1, BAG2, ETV5, MAP1B, CD55, CEACAM6, SMURF2, CEMIP2, DNAJB1, BAG3, CBR3, SLC20A1, PDLIM5

Set: BRD-K23192422_L-6307_A375_6.0_h_10.0_um
